# CRCGN011_HEPG2_24H:F10

Organism: Homo sapiens
Source: Harmonizome dataset Carcinogenome Chemical Perturbation Carcinogenicity Signatures
Set type: small molecule perturbation
Association: gene-small molecule perturbation associations by differential expression of gene following small molecule perturbation
Measurement: gene expression by L1000 assay

DMSO perturbation at 24 h in HEPG2 (Carcinogenome)

Increased expression (147):
CIAO3, INPP4B, P4HTM, RELB, AMDHD2, ANO1, TLR4, HERC6, E2F2, KLHL21, ABCC5, CCDC92, NUDT9, UBQLN2, RPP38, MCOLN1, PPARG, CYCS, MAP7, FUT1, CHN1, AGL, CXXC4, CEP57, IKBKE,
RNF31, H2BC17, GPER1, HTR1E, GPATCH8, PCDHB11, NRTN, CDH12, CAPN1, GCNT4, OR1A1, TACO1, F8A2, ICA1, BSN, SLC30A10, MGST3, SLC17A4, RIPOR1, MMP27, FAM163A, PKLR, CCR3, SHC1, LRBA,
CAPNS1, TEX10, NYX, ONECUT2, HTR3B, GRIK3, PFKFB1, MCCC1, TET3, SIRT4, P2RY1, WDR7, LGALS13, ARK2N, SLC18A1, CPNE2, KLHL36, FOXL1, CPTP, KIAA0040, TAF9, HPS6, SCN4A, DLX2, CCKAR,
SCN3B, SNRNP35, FRAT1, ART4, NIPSNAP3B, NRG2, HMBOX1, OPRM1, MCM3, GML, SMAD4, CFAP46, REM1, SDHA, RUNX2, ELAVL4, CPLX2, CDH9, RBPJL, ATP8B3, CTNNA2, CLEC1A, LY6G5C, PIGT, EIF2AK1,
UBE2Q1, NSDHL, OTOR, HTR1F, SLC29A2, CALCR, FAM124B, PREX2, RSPH14, WNT10B, GPR32, LIPE, OR2B2, INPPL1, CHD6, CAMKMT, ZNF33B, DBH, HRAS, FPR3, WNT1, CRYBB1, SLCO1C1, NAA11, TRPV5,
LAMB4, ZNF821, IL4, DEDD, CABP5, CRYBA4, SPRYD7, GOLT1A, DNAJC6, KRT12, GABRQ, BMP10, KNL1, WNT8B, GIPC2, CACNA1E, SIGLEC15, PRKAA2, CBX2, PEX5L, RFX4, MAGEA1

Decreased expression (43):
- PCNA (proliferating cell nuclear antigen)
- CCNB2 (cyclin B2)
- YME1L1 (YME1 like 1 ATPase)
- HACD3 (3-hydroxyacyl-CoA dehydratase 3)
- KDM3A (lysine demethylase 3A)
- CNDP2 (carnosine dipeptidase 2)
- GDF15 (growth differentiation factor 15)
- CASP7 (caspase 7)
- CD320 (CD320 molecule)
- PPP2R5E (protein phosphatase 2 regulatory subunit B'epsilon)
- CDC20 (cell division cycle 20)
- DNAJA3 (DnaJ heat shock protein family (Hsp40) member A3)
- FBXL12 (F-box and leucine rich repeat protein 12)
- NCK1 (NCK adaptor protein 1)
- ST6GALNAC2 (ST6 N-acetylgalactosaminide alpha-2,6-sialyltransferase 2)
- SLC7A5 (solute carrier family 7 member 5)
- RPS4Y1 (ribosomal protein S4 Y-linked 1)
- FABP5 (fatty acid binding protein 5)
- ADI1 (acireductone dioxygenase 1)
- STAMBP (STAM binding protein)
- RFC2 (replication factor C subunit 2)
- LRPAP1 (LDL receptor related protein associated protein 1)
- RGS2 (regulator of G protein signaling 2)
- ATP6V1D (ATPase H+ transporting V1 subunit D)
- HEATR1 (HEAT repeat containing 1)
- WASHC4 (WASH complex subunit 4)
- FOS (Fos proto-oncogene, AP-1 transcription factor subunit)
- PROS1 (protein S)
- LSM5 (LSM5 homolog, U6 small nuclear RNA and mRNA degradation associated)
- CCND2 (cyclin D2)
- MAP2K1 (mitogen-activated protein kinase kinase 1)
- NSG1 (neuronal vesicle trafficking associated 1)
- IL10RB (interleukin 10 receptor subunit beta)
- LGMN (legumain)
- CHI3L1 (chitinase 3 like 1)
- GPR137B (G protein-coupled receptor 137B)
- MSL2 (MSL complex subunit 2)
- SEC61G (SEC61 translocon subunit gamma)
- CAND2 (cullin associated and neddylation dissociated 2 (putative))
- ARPC1B (actin related protein 2/3 complex subunit 1B)
- RAB8A (RAB8A, member RAS oncogene family)
- SMIM7 (small integral membrane protein 7)
- UBE2V2 (ubiquitin conjugating enzyme E2 V2)
